Organism: Mus musculus
Source: Enrichr library HDSigDB Mouse 2021
Set type: gene signatures collected for Huntington's disease research
Resource: https://www.hdinhd.org/

Genes (10):
Gsx1, Myt1, Nkx2-2, Olig1, Olig2, Pou3f1, Sox10, Sox3, Sox6, Sox8

Gene set: Transcription Factors Encoding Genes Enriched In OPCs PMID25186741
Study: PMID:25186741
